# CRCGN012_HEPG2_24H:D05

Organism: Homo sapiens
Source: Harmonizome dataset Carcinogenome Chemical Perturbation Carcinogenicity Signatures
Set type: small molecule perturbation
Association: gene-small molecule perturbation associations by differential expression of gene following small molecule perturbation
Measurement: gene expression by L1000 assay

3-chloro-4-(dichloromethyl)-5-hydroxy-2(5h)-furanone 2.56 um perturbation at 24 h in HEPG2 (Carcinogenome)

Increased expression (35):
INPP4B, PPARG, CCL2, RPL39L, BACE2, HERC6, RRAGA, MOK, NMU, KCNK1, CSK, EVL, LCN2, PLSCR1, KIF14, CCNF, CEBPZ, PCNA, SOCS2, CYCS, IFI16, TIAM1, SORBS3, FSD1, KIT,
HSPA8, DONSON, DYNLL1, CCNH, SLC25A24, ADH5, ITIH5, OAS2, TIMM8B, PIK3C2B

Decreased expression (39):
- LDHD (lactate dehydrogenase D)
- CDC20 (cell division cycle 20)
- IARS2 (isoleucyl-tRNA synthetase 2, mitochondrial)
- CCNB2 (cyclin B2)
- ZNF586 (zinc finger protein 586)
- CD320 (CD320 molecule)
- CRELD2 (CRELD disulfide isomerase 2)
- PECR (peroxisomal trans-2-enoyl-CoA reductase)
- ALDH7A1 (aldehyde dehydrogenase 7 family member A1)
- CAB39 (calcium binding protein 39)
- BLCAP (BLCAP apoptosis inducing factor)
- HLA-DMA (major histocompatibility complex, class II, DM alpha)
- GDPD5 (glycerophosphodiester phosphodiesterase domain containing 5)
- PRPF4 (pre-mRNA splicing tri-snRNP complex factor PRPF4)
- TCTN1 (tectonic family member 1)
- SIPA1L1 (signal induced proliferation associated 1 like 1)
- TECR (trans-2,3-enoyl-CoA reductase)
- PNPLA4 (patatin like domain 4, phospholipase and triacylglycerol lipase)
- MAP7 (microtubule associated protein 7)
- CHAD (chondroadherin)
- RBPJL (recombination signal binding protein for immunoglobulin kappa J region like)
- FBXO2 (F-box protein 2)
- LHPP (phospholysine phosphohistidine inorganic pyrophosphate phosphatase)
- ELAC2 (elaC ribonuclease Z 2)
- OSR2 (odd-skipped related transciption factor 2)
- AKAP3 (A-kinase anchoring protein 3)
- TCEA2 (transcription elongation factor A2)
- SOX3 (SRY-box transcription factor 3)
- PPEF1 (protein phosphatase with EF-hand domain 1)
- ACADSB (acyl-CoA dehydrogenase short/branched chain)
- ACSM3 (acyl-CoA synthetase medium chain family member 3)
- MYF6 (myogenic factor 6)
- SEMG2 (semenogelin 2)
- ATXN7L1 (ataxin 7 like 1)
- ADAM20 (ADAM metallopeptidase domain 20)
- SLAMF1 (signaling lymphocytic activation molecule family member 1)
- OR5I1 (olfactory receptor family 5 subfamily I member 1)
- BRS3 (bombesin receptor subtype 3)
- TAS2R4 (taste 2 receptor member 4)
